CPC011 VCAP 24H-lacidipine-10.0
Homo sapiens, Enrichr library LINCS L1000 Chem Pert

Set type: genes differentially expressed after treatment with a drug or compound
Resource: https://clue.io/

Up-regulated or higher (30):
- ADH5 (alcohol dehydrogenase 5 (class III), chi polypeptide)
- ASGR2 (asialoglycoprotein receptor 2)
- BBIP1 (BBSome interacting protein 1)
- BCAT1 (branched chain amino acid transaminase 1)
- BCR (BCR activator of RhoGEF and GTPase)
- C2CD5 (C2 calcium dependent domain containing 5)
- CALD1 (caldesmon 1)
- CBLL1 (Cbl proto-oncogene like 1)
- CES2 (carboxylesterase 2)
- CORO1A (coronin 1A)
- DPM3 (dolichyl-phosphate mannosyltransferase subunit 3, regulatory)
- EPN2 (epsin 2)
- GABRP (gamma-aminobutyric acid type A receptor subunit pi)
- GCAT (glycine C-acetyltransferase)
- GRID2 (glutamate ionotropic receptor delta type subunit 2)
- GYS1 (glycogen synthase 1)
- PLXNA1 (plexin A1)
- RBM15B (RNA binding motif protein 15B)
- RFPL2 (ret finger protein like 2)
- RFX1 (regulatory factor X1)
- RPL18 (ribosomal protein L18)
- SLC22A1 (solute carrier family 22 member 1)
- SLC3A2 (solute carrier family 3 member 2)
- SNCA (synuclein alpha)
- SSTR3 (somatostatin receptor 3)
- STX1A (syntaxin 1A)
- TBC1D31 (TBC1 domain family member 31)
- VIPAS39 (VPS33B interacting protein, apical-basolateral polarity regulator, spe-39 homolog)
- WIPI1 (WD repeat domain, phosphoinositide interacting 1)
- ZNF93 (zinc finger protein 93)

Down-regulated or lower (17):
NR2E3, IQGAP1, XK, CIZ1, ATF5, NPHS1, MMP2, NFIB, NUDT21, RB1, CRELD2, TIMM9, PLEKHH3, SERPINA6, CACNA1G, P4HA2, PMS2P5
